Organism: Homo sapiens
Source: Harmonizome dataset CMAP Signatures of Differentially Expressed Genes for Small Molecules
Set type: small molecule perturbation
Association: gene-small molecule associations by differential expression of gene following small molecule perturbation
Measurement: gene expression by microarray

Increased expression (99):
TRIP11, KLF13, SNAPC2, EPB41L4B, POU2F3, MAOA, ADAM12, PPFIA3, CIB2, SARS2, RAB35, HOOK1, DOCK6, VCAN, HOXC8, MPPE1, PSKH1, FSCN1, ZNF10, PRKD1, RALGPS1, GOSR1, HIRA, ATXN7L3B, CSNK1E,
CSF1, USP34, KCTD7, TIMM50, GREB1L, ZNF224, KCTD20, OAS1, IRAK4, LHPP, HIPK1, SFT2D2, AP3B1, TUBA3C, S100A13, ST7, RARG, RNGTT, BAZ1B, MMP16, CA12, HS1BP3, ZNF710, RPS4Y1, DSC2,
ZBTB20, POLR2J4, HOXA4, DDR1-DT, KLF6, CDKN1C, BMP1, CHAC1, DEDD, STX2, RAD50, COL6A1, ATXN7L1, RBBP9, DGCR8, NPEPL1, THOC6, HNRNPUL2, KIF22, KCNJ8, ADPRM, TMEM63A, PRKCH, SUZ12P1, FUT3,
SMPD1, POLG, NADK, ABHD8, ATAD5, UBE2H, ZC3HAV1, CCNJ, CROCC, FAAP24, ATXN2L, PIK3IP1, EML2, HMOX1, HIRIP3, ARHGEF2, VAMP2, NUMA1, GGA2, AP1S1, TLR2, NSD3, RWDD2A, UBAP2L

Decreased expression (96):
- MED9 (mediator complex subunit 9)
- TOR4A (torsin family 4 member A)
- WNT7A (Wnt family member 7A)
- C22orf46P (chromosome 22 open reading frame 46, pseudogene)
- MATCAP2 (microtubule associated tyrosine carboxypeptidase 2)
- POU5F1B (POU class 5 homeobox 1B)
- NEK11 (NIMA related kinase 11)
- PCYT2 (phosphate cytidylyltransferase 2, ethanolamine)
- NUP42 (nucleoporin 42)
- MAP3K2 (mitogen-activated protein kinase kinase kinase 2)
- CASP8AP2 (caspase 8 associated protein 2)
- BEX1 (brain expressed X-linked 1)
- C1RL (complement C1r subcomponent like)
- CFAP44 (cilia and flagella associated protein 44)
- SEC61A2 (SEC61 translocon subunit alpha 2)
- NACA2 (nascent polypeptide associated complex subunit alpha 2)
- UNKL (unk like zinc finger)
- ANOS1 (anosmin 1)
- BAK1 (BCL2 antagonist/killer 1)
- ERCC4 (ERCC excision repair 4, endonuclease catalytic subunit)
- F8 (coagulation factor VIII)
- FAM184A (family with sequence similarity 184 member A)
- FAM222B (family with sequence similarity 222 member B)
- CNTNAP3B (contactin associated protein family member 3B)
- ERN2 (endoplasmic reticulum to nucleus signaling 2)
- BCAS3 (BCAS3 microtubule associated cell migration factor)
- HROB (homologous recombination factor with OB-fold)
- SLC9A8 (solute carrier family 9 member A8)
- MMP13 (matrix metallopeptidase 13)
- GPATCH2 (G-patch domain containing 2)
- PLEKHF1 (pleckstrin homology and FYVE domain containing 1)
- POLL (DNA polymerase lambda)
- CPPED1 (calcineurin like phosphoesterase domain containing 1)
- ABCA5 (ATP binding cassette subfamily A member 5)
- POLR3D (RNA polymerase III subunit D)
- ZNF254 (zinc finger protein 254)
- ZBTB25 (zinc finger and BTB domain containing 25)
- PLBD1 (phospholipase B domain containing 1)
- C6orf47 (chromosome 6 open reading frame 47)
- PEG3 (paternally expressed 3)
- CIDEB (cell death inducing DFFA like effector b)
- DPF3 (double PHD fingers 3)
- SCG5 (secretogranin V)
- GPATCH1 (G-patch domain containing 1)
- COL17A1 (collagen type XVII alpha 1 chain)
- MTHFD2L (methylenetetrahydrofolate dehydrogenase (NADP+ dependent) 2 like)
- CDKL3 (cyclin dependent kinase like 3)
- PAIP2B (poly(A) binding protein interacting protein 2B)
- FKBP10 (FKBP prolyl isomerase 10)
- PHF14 (PHD finger protein 14)
- ZDHHC14 (zDHHC palmitoyltransferase 14)
- ADGRG2 (adhesion G protein-coupled receptor G2)
- DENND2B (DENN domain containing 2B)
- CEMIP2 (cell migration inducing hyaluronidase 2)
- SH3GL2 (SH3 domain containing GRB2 like 2, endophilin A1)
- GBX2 (gastrulation brain homeobox 2)
- KIFC3 (kinesin family member C3)
- GPR15 (G protein-coupled receptor 15)
- TAF15 (TATA-box binding protein associated factor 15)
- TIMP4 (TIMP metallopeptidase inhibitor 4)
- HYI (hydroxypyruvate isomerase (putative))
- CDK9 (cyclin dependent kinase 9)
- PIGZ (phosphatidylinositol glycan anchor biosynthesis class Z (Gwada blood group))
- BAHCC1 (BAH domain and coiled-coil containing 1)
- TEAD3 (TEA domain transcription factor 3)
- SLC66A1 (solute carrier family 66 member 1)
- BCL9 (BCL9 transcription coactivator)
- MBTPS2 (membrane bound transcription factor peptidase, site 2)
- ZNF415 (zinc finger protein 415)
- SMR3A (submaxillary gland androgen regulated protein 3A)
- FAAP100 (FA core complex associated protein 100)
- BEX4 (brain expressed X-linked 4)
- CYP7B1 (cytochrome P450 family 7 subfamily B member 1)
- SULT1A2 (sulfotransferase family 1A member 2)
- CCDC9 (coiled-coil domain containing 9)
- AFAP1 (actin filament associated protein 1)
- APLP1 (amyloid beta precursor like protein 1)
- PADI1 (peptidyl arginine deiminase 1)
- ELSPBP1 (epididymal sperm binding protein 1)
- MLXIPL (MLX interacting protein like)
- TAGLN3 (transgelin 3)
- CWF19L1 (CWF19 like cell cycle control factor 1)
- NUBP2 (NUBP iron-sulfur cluster assembly factor 2, cytosolic)
- ZNF219 (zinc finger protein 219)
- CAPN15 (calpain 15)
- BICC1 (BicC family RNA binding protein 1)
- THBS3 (thrombospondin 3)
- FBXW4P1 (F-box and WD repeat domain containing 4 pseudogene 1)
- MAGEA6 (MAGE family member A6)
- P3H2 (prolyl 3-hydroxylase 2)
- SLC27A3 (solute carrier family 27 member 3)
- LYPD1 (LY6/PLAUR domain containing 1)
- TRPV1 (transient receptor potential cation channel subfamily V member 1)
- FIRRM (FIGNL1 interacting regulator of recombination and mitosis)
- TTLL7 (tubulin tyrosine ligase like 7)
- ARID3A (AT-rich interaction domain 3A)

Gene list: 0225151-0000-6426
